celecoxib homo sapiens gpl8300 gse11237 chdir
Homo sapiens, Enrichr library Drug Perturbations from GEO 2014

Study: GSE11237
Set type: genes differentially expressed after treatment with a drug or compound
Resource: http://www.ncbi.nlm.nih.gov/geo/

Up-regulated or higher (321):
ABCB1, ABCC3, ABCC6P2, ACADS, ACOT13, ACTG2, ACY1, ADAR, ADGRG2, ADGRG6, ADH1A, ADH1C, ADM, AGPAT2, AGPS, AGR2, AHCYL2, AKR1B10, ALDH1B1, ALDOB, ANG, ANPEP, ANXA2, AP1S1, APOBEC1,
APOC1, APOC2, AQP2, AQP3, AQP8, AREG, ARHGAP5, ATF3, ATP12A, ATP6V1A, ATP6V1E1, ATP8B1, BCAS1, BCL10, BTBD3, BTNL3, BUB1B, C1QTNF3, CA12, CA2, CA4, CA9, CACNA1A, CALM3, CBLIF,
CCDC6, CCL15, CCL18, CCL19, CD200, CD3D, CD79A, CD9, CDK16, CDK7, CDS1, CEACAM7, CEL, CFD, CHGA, CHP2, CKB, CLCA1, CLDN3, CLDN8, CLIC5, CLU, CNTN1, COQ2, CRIP1,
CRYAB, CRYM, CTBP1, CTCF, CTSZ, CYP2B7P, DCTN6, DDB2, DDIT4, DDX17, DDX3Y, DEFA6, DESI1, DIO3, DMTN, DPT, DSC2, DSG2, DUSP1, EIF2A, EIF2S3, EIF4E, ENPP1, ENTPD5, EPHB3,
ETV4, F2RL1, FABP1, FAM47E, FAS, FBXL14, FCGBP, FCGRT, FGFBP1, FGFR3, FMO5, FOS, FOSB, FPGT, FXYD3, GAGE12D, GALK1, GFPT1, GLB1L2, GNA11, GNS, GOT1, GPA33, GPD1L, GSR,
GSTZ1, GTF2E2, GUCA2A, H1-0, HACL2, HBA2, HBB, HBEGF, HES1, HLA-DQB1, HMGCR, HMGCS1, HMGCS2, HOXB13, HPGD, HPN, HSD17B2, HSPA1B, HYAL1, IFI6, IFIT1, IFIT3, IGFBP2, IGHA1, IGHM,
IL1R2, INPP1, INPP5J, INS-IGF2, IRS1, ITGA1, KBTBD11, KCNS3, KIF13B, KIF5C, KLF4, KLK1, KLK10, KLK11, KRT20, KRT6A, LAMA3, LGALS2, LGR5, LOC100133481, LOC100287119, LOX, LY6G6D, LZTS3, MACIR,
MAGEA1, MAGEA2B, MAGEA5P, MAOA, MDK, MEP1A, MEP1B, MGMT, MPST, MST1L, MT1E, MT1F, MT1H, MT1P3, MT1X, MUC2, MUC5B, MXI1, MYH11, MYO1A, NAAA, NAT1, NEAT1, NEDD9, NKX2-1,
NMT2, NNAT, NOX1, NPM3, NQO1, NR1H3, NR1H4, NR1I2, NR3C2, NR4A2, NRAS, NTRK2, NUDT21, OAS1, OAS2, OASL, OVOL2, P2RX4, PADI2, PAPSS2, PARM1, PCCB, PCK1, PCSK1, PDE4D,
PDLIM1, PER2, PF4, PFN2, PHLDA2, PIGR, PITPNB, PLCB1, PLCB4, PNMA2, PPARG, PPP1R12B, PRKACB, PRODH, PSPH, PTGER4, PTP4A3, PTPN7, PTPRD, PTPRO, QPRT, RAB31, RBCK1, RHOBTB3, RIDA,
RIT1, RNASE4, RPS6KA3, RSAD2, SAA2, SATB2, SCCPDH, SCGB2A1, SCO2, SEMA5A, SEMA6A, SEPTIN11, SEPTIN7, SI, SIK1, SLC12A2, SLC1A1, SLC25A1, SLC26A2, SLC27A2, SLC2A3P1, SLC35A3, SLC4A4, SLC6A8, SMA4,
SMAD5, SMAGP, SMPDL3A, SNRPB, SOCS6, SOSTDC1, SOX9, SPINK4, SPINK5, SPP1, SRI, SRPX2, STK38, SUCLG2, SULT1B1, SYNE2, SYNM, TAP1, TAP2, TBC1D9, TFF1, TFF2, TFRC, TGOLN2, THBS1,
TLE2, TMED7, TNNC2, TOR1B, TP53I3, TPSB2, TRAF5, TRAPPC6A, TSC22D3, TSPAN1, TST, UCP2, UGT1A3, UGT2B15, UGT2B17, UGT2B7, UGT8, VTI1B, VWA5A, XK, ZNF33B

Down-regulated or lower (85):
ACKR1 ADH1B AKT2 ALDH1A1 ALOX5AP AQP1 ARHGAP25 ARRB1 BMP7 C7 CALCB CCL11 CCR1 CD37 CD3D CD48 CHI3L1 COL9A3 CPS1 CR2 CSF2RB CTNNA2 CTNND2 CTSE CXCL10
CXCL2 CXCL3 CXCL8 CXCL9 DMBT1 DUT F13A1 FABP4 G0S2 GAL GAS1 GCG GDPD5 GZMK HCAR3 HHLA1 ID1 IDO1 IGF1 IGHD IL1B IL6 ING1 ITGA7 KCND3
KYNU LOC100134331 MICB MMP1 MMP3 MS4A1 MSLN NCF4 NEDD4L NPTX2 PCP4 PDPN PI3 PIM2 POLR3D PPBP PRSS2 PTGDS RAMP1 RARRES1 REG1B REG3A RPS4Y1 S100A8 S100A9
SLC7A1 TAC1 TCFL5 TNFAIP2 TRAF3IP3 TRBC1 TRIB2 VCAM1 XIST ZG16
